# CPC006 A375 24H-ag14361-25.0

Organism: Homo sapiens
Source: Enrichr library LINCS L1000 Chem Pert
Set type: genes differentially expressed after treatment with a drug or compound
Resource: https://clue.io/

Up-regulated or higher (36):
SEC63 FERMT2 KLK13 DGCR6L CDKN1A IMPDH1 CCDC177 GINS1 KNOP1 ADCK2 DDB2 MTCL1 KIF22 CD4 H4C4 DUSP22 BTF3P11 DPY19L2P2 BBIP1 KLHL26 COPS7B CNOT4 GNL3L ATP2B1 APOE
BHLHE40 KCNK5 MARS1 GOLGA2 NR1H2 ELOVL6 CAPRIN2 ATP6V0A2 CACNA1I TCTA ID2

Down-regulated or lower (23):
ADGRE3 ARMC8 ATP6V1D BABAM2 C22orf31 CDH18 CLEC16A COL4A6 CPNE3 DHRS12 DPF2 FKBP1A FXYD3 GATA3 GK GPX7 H2AC8 IPO7 KIFBP MBNL1 NENF SLC37A4 STAT5B
